Organism: Mus musculus (genes given as human orthologs)
Source: Harmonizome dataset GEO Signatures of Differentially Expressed Genes for Gene Perturbations
Set type: gene perturbation
Association: gene-gene associations by differential expression of gene A following perturbation of gene B
Measurement: gene expression by microarray

Increased expression (237):
ACACA, ACAD10, ACBD6, ACOT4, ACSL5, ACTB, ADAMTS1, ADAMTS9, ADI1, ADPRHL1, ADRB1, AHNAK2, AKAP12, ALOXE3, ALPK2, AMMECR1, AMPD2, ANKRD13C, ANO8, APOLD1, ARC, ARHGEF9, ASRGL1, ATF3, ATP1B2,
AUNIP, BBX, BCL3, BFSP1, BLMH, BPGM, BRD7, BRPF1, CACNA2D2, CAMTA1, CAPN6, CCDC57, CCL13, CCN2, CCND1, CD300LB, CD44, CD83, CDHR5, CDO1, CHM, CHRNB1, CIB4, CISH, CIZ1,
CNKSR1, COPS4, CRYAB, CUL3, CXCL2, DACT2, DBP, DGKE, DHDH, DKKL1, DLK2, DTNA, DUSP10, DUSP4, EFNB3, EGR3, EHHADH, EMP1, EPAS1, EPS8L2, ERAS, EZH1, FABP5, FADS3, FGF2,
FGL2, FILIP1L, FLT4, FN3K, FOS, FOSL2, FRK, GADD45A, GARIN4, GAS2L3, GASK1B, GATAD2A, GDA, GEMIN5, GPRIN3, GRB7, GRTP1, HAX1, HBEGF, HEPHL1, ICAM1, ICE1, ID3, IER3, IL33,
IL6, ILKAP, INHBB, IRGM, ITGAX, ITGB5, ITGB7, ITIH5, JPH4, KIAA0232, KIAA0319L, KLF2, KLF4, KLF6, KPNA6, L3HYPDH, LANCL3, LCN2, LEP, LETMD1, LGALS3, LMCD1, LRP4, LUC7L, MAP2K7,
MAP7, MCM3, ME1, MECOM, MED4, MEDAG, MGST2, MMP12, MPZ, MRPL28, MSLN, MSS51, MYC, MYF6, NAP1L4, NEK5, NENF, NGFR, NPAT, OR52A1, OTUD1, OTULINL, OVGP1, PANK3, PDE12,
PHF21A, PI4KA, PLAUR, PLEKHO2, PPP2R2C, PPP2R5B, PRORP, PTGDS, PTGER4, PTH1R, PTN, PTX3, RAB2B, RAB6B, RARRES2, RASSF5, RCAN1, RCC2, RELL1, RND3, ROPN1L, RRAD, S100A4, S100A6, SBNO2,
SELP, SEMA4D, SEPTIN3, SERPINE1, SERTAD1, SGK1, SGMS1, SHC4, SIRPA, SLC24A1, SLC38A4, SLC6A17, SMAD6, SMAD7, SMPD3, SNCG, SOCS3, SPATA18, SPP1, SPRY2, SPRY4, SRBD1, SSTR4, ST6GALNAC1, SULT6B1,
SUSD3, SYT3, TFPI2, TFR2, TGFB3, THBD, THBS1, TLCD2, TLCD3B, TM6SF1, TMEM114, TMEM184A, TMEM71, TMLHE, TNFAIP6, TNFRSF12A, TNFRSF8, TOX4, TP53, TPX2, TUBB2B, TUSC3, UBA6, UBE2E1, UBP1,
UTP15, VANGL1, VASN, VGLL3, VPS37B, WDR53, XIRP1, ZC3HAV1L, ZEB2, ZNF496, ZNF711, ZSWIM6

Decreased expression (225):
ABCA6, ABT1, ACTA1, ADAMTSL3, ADARB1, ALAS1, ALMS1, AOC3, ARL15, ARRDC2, ARRDC3, ASB15, ASTN1, ATF5, ATP2A1, ATP6V1H, BCAT2, BCL2, BCL6, BLOC1S6, BTC, C3, CACNA1S, CACNG7, CAPN2,
CARMIL3, CASKIN2, CASQ1, CCDC124, CCT7, CD226, CD96, CENPW, CEP78, CHERP, CIMIP4, CKM, CLCF1, CLCN1, CMTM3, CNTN2, CNTN4, COPS9, CPA3, CPN2, CPTP, CREG2, CSE1L, CTH, CYP8B1,
DCAKD, DDIT4L, DHTKD1, DUSP11, ECD, ECE2, ECH1, EEF1A2, EFCAB7, EGF, ETV6, FAM20C, FBXO32, FBXO42, FHIP2A, FRRS1L, FSCN2, GABRA4, GALNT6, GAS1, GDAP2, GDPD5, GGA1, GJC2, GNPDA2,
GP6, GTF2F1, H19, H3C3, HMGXB4, HOXC10, HPCAL4, HSD17B1, HSD3B1, HSPB7, HTT, IBTK, IFI35, IL34, IPCEF1, IRF4, ISCU, ITGA4, ITGB1BP2, KCMF1, KCTD11, KLF15, KYAT1, LHX8, LRATD2,
LRP2BP, LTO1, MAFB, MALT1, MAVS, MAX, MC5R, METTL21A, MFSD2A, MPP7, MRPL30, MUC5AC, MYBPC1, MYBPC2, MYCBP2, MYH1, MYH4, MYH7, MYL11, MYL2, MYLK2, MYLK4, MYOM1, MYOT, MYOZ1,
NBEA, NDUFS1, NEB, NELFA, NET1, NEURL1B, NKIRAS1, NKX1-2, NR2C2AP, NUDT14, NUDT5, NUPR1, OPRL1, ORC4, OSBPL10, P4HA2, PABPC5, PAK1, PCCB, PCDH15, PCDHB15, PDE4A, PDSS1, PHACTR1, PHYHIPL,
PLEKHF1, PPA2, PPP1R3C, PRDM11, PTAR1, PVALB, PYGM, RAB5C, RASD1, RBM42, RBPJL, RCBTB1, RGS2, RHO, RNASEH2C, RPL3L, RYR1, SAPCD1, SCN3A, SENP2, SERINC1, SERPINB4, SF3B4, SFRP2, SH2B1,
SHQ1, SLC15A2, SLC22A12, SLC25A27, SLC2A9, SMAP1, SMARCA4, SMURF2, SNTA1, SPAG4, SPN, STEAP4, STOML3, SVEP1, TBR1, TECTA, TJP3, TLR7, TMEM131L, TMEM52B, TMEM59, TNNC2, TNNI2, TNNT1, TNNT3,
TNPO1, TP53INP1, TPM3, TSPYL4, TST, TSTD2, TUSC2, TYW3, VAPB, VGF, VIPR2, VRTN, WDR1, WFS1, XRN1, YAE1, ZBTB34, ZBTB43, ZCCHC7, ZDHHC18, ZDHHC8, ZFX, ZIC1, ZIC4, ZNF146

Gene set: SIRT3_KO_GDS4058_16_mouse_BROWN ADIPOSE TISSUE
Study: GDS4058
Link: http://www.ncbi.nlm.nih.gov/geo/query/acc.cgi?acc=GDS4058
